Organism: Homo sapiens
Source: Harmonizome dataset LINCS L1000 CMAP CRISPR Knockout Consensus Signatures
Set type: gene perturbation
Association: gene-gene associations by differential expression of gene A following perturbation of gene B
Measurement: gene expression by L1000 assay

Increased expression (250):
SSBP2, CDCA4, CSTA, S100P, COG7, RSL1D1, LGALS13, LTF, FABP5, YIPF5, RPS5, MED6, CD59, DHRS3, STEAP1, MPO, SELL, PLIN3, TFRC, TPM4, SELENOT, IL6ST, AK4, CKS2, CA2,
SET, DLK1, B3GNT2, GYPC, MAL, COMMD10, CCNA2, FPGS, DAZAP2, ARID4A, TGFBR2, PEG3, EFEMP1, TAGLN2, S100A9, HSPD1, MYBPC1, FZD6, CXCL8, TRAM1, UQCRC2, CAPRIN1, ALDH1A3, ELL2, LOX,
TMEM47, HSPA8, CARHSP1, PEX2, NQO1, PLP1, NPM1, F2RL1, S100A7, TSPAN6, SRSF1, TMOD3, ATP5F1C, PITX1, PSMD10, CHAC1, AP1S2, RSL24D1, NREP, JPT2, FOXC1, RPA3, SPRR3, FST, PAICS,
STOM, GCA, TMEM38B, CCNG1, CASP4, UBE2NL, MUC5AC, GAPDH, SNCAIP, ALDOA, RBM3, GATC, STAT3, GDI2, CD99, CCT4, CD48, CSRP3, TIMM22, ATG5, PSMC3, NDUFAB1, DCK, KRT13, MOCS2,
ERAP2, HSBP1, PNO1, GUCY2C, GINS2, OXA1L, LYZ, CREM, PRMT1, EXOC5, GPR37, B3GALNT1, GASK1B, IFITM2, ANXA1, CDC42, ADH5, ME2, RBBP4, HLA-F-AS1, ASNSD1, PTGES3, MAGT1, GLIPR1, KYNU,
ITM2A, SKIC8, POLE2, CTNNB1, HACD3, HHEX, IGLL1, SLC22A4, C1QBP, POLR2I, IFRD2, C11orf58, ADPRM, SIVA1, KIF5C, CD164, SNRPB, IL1R2, SKAP2, EIF3I, DCTPP1, ACP1, LTBP1, ETFB, MRPS18B,
ARPP19, RHOB, IFT52, CXCL12, RMND1, POLE3, SDC2, OAZ1, ADGRE1, NPR3, MYO1C, ZNF207, SSR1, RAB4A, F3, TFDP1, NUDT21, SGPP1, EVI2A, CDCA3, RPL35, EIF3M, TDP1, TREM1, SKP1,
TSPAN31, RPP40, RAN, UBE2E3, SLC7A11, BCAT1, CXCL5, ELAVL1, ELP5, ABCG2, GMDS, ARL1, MED7, HIPK3, TUBB2A, SPA17, NDN, RDX, SPART, NIP7, ACOX2, ANG, POLB, ACTN2, MYL12A,
MRPL42, ATAD2, REEP5, TRMT2B, SERPINA3, AP1S1, CTSS, NDC1, SDHAF3, CNTN1, SORL1, NMD3, HSP90AA1, CLEC2B, SAR1B, ABLIM1, IER3IP1, SNCA, MRPS7, WNT5A, LITAF, MDFIC, ATP5MJ, RPS14P3, GNA13,
THBS1, ADSL, PHF11, PPID, ADA, KCTD20, TTN, CLDN10, POPDC3, HIKESHI, PRMT5, SCAMP1, DDX11, CCL14, CGRRF1, MB, LDLR, GSTO1, ASH2L, ZFYVE21, LAPTM5, SRPX2, LY6D, DAD1, MRPS16

Decreased expression (249):
GNAS, APOD, JCHAIN, PLIN2, NEAT1, KRT14, TPSAB1, ACADVL, OLFM4, LAMA5, ADGRF5, TIMP3, TNS3, DDAH1, DEGS1, TFPI2, GUSB, TMEM176B, MMP7, OSBPL10, AMOTL2, SEMA5A, DKFZP586I1420, PLAAT3, SLC20A1,
SCGB2A2, PLCB3, PTK2B, MT1X, CFTR, VEGFA, ALDH7A1, NAV2, PLXNA1, LAMB1, SMARCC2, UCP2, NCOR2, IGFBP5, SMAD7, PCP4, CST1, PILRB, CTSD, SPINK1, ITGA3, CDK5RAP3, SPON2, SLC7A8, SLC3A1,
AZGP1, PAN2, LMNA, ZBTB20, WDR13, EML3, TXLNA, DUSP7, MICAL1, TPP1, KIF5B, BRD4, MICALL2, SIDT2, SCPEP1, BCAT2, SERPINA1, GPNMB, GABBR1, FBLN2, RND3, NOTCH1, SERPINI1, SPOCK1, RRBP1,
SLC4A2, AQP1, RABEP2, TAX1BP3, ZZEF1, CDH17, NOTCH2NLA, FAM50A, SETBP1, MPRIP, HIP1R, MINK1, KANK1, ENGASE, JUND, SFTPB, GOLGA8A, PLXND1, AMIGO2, ENTPD4, ACTN4, PLD3, ARID1A, MAGED1, IGF2R,
ARHGEF7, NSUN5P1, CLDN3, GGT1, GOLIM4, POU2AF1, INPPL1, TMEM158, TRIO, MGLL, FGFR1, SEC14L1, ZSWIM8, TNK2, PBLD, ANKRD11, RBCK1, SLCO4A1, GEM, GADD45A, MMP1, TGM2, DROSHA, SDC3, TMSB15A,
TNFRSF10B, UBR4, PARP6, SKIC2, MAPK8IP3, MED13, PLXNB2, ATP1B1, RNF43, SPATA20, PDE4A, CARD10, GNA11, STK26, PIEZO1, MET, ELAPOR1, PRKCA, HERC2, WDR45, CX3CL1, CMAHP, SH3BGRL3, DEFA5, COL9A2,
DPM3, PRAME, DNM1, AOC1, GREM1, DST, COL6A1, COL6A2, BSCL2, JAG1, AREG, EGFL6, SUGP2, GSPT2, AP3D1, RRAGC, PICALM, ITGB4, CDH1, NEO1, KLF11, ZMIZ1, SRRM2, NBEAL2, NEDD9,
SQSTM1, PRSS8, JADE3, SEMA3C, CYP27B1, SLC2A6, SH3BGRL, SLC75A1, TSC2, EXOC7, KIF13B, LAMP1, L1CAM, CAMTA2, DNAJA3, RGL2, MOK, PIKFYVE, GAREM1, C2CD5, TNFRSF21, SPG7, RHBDF1, RASA4, PLXNB1,
ELAC2, NCOA6, DYNLL1, MACF1, APLP2, AGRN, NFATC3, GPR17, PNKP, WDTC1, TSPAN7, FAM110B, SGSM2, CENPT, CCND3, GATAD2A, ELF4, ARHGEF2, CD9, EXT1, LRP8, JUP, MAN2C1, AKAP8L, MIR22HG,
GSE1, PHF20, PLEKHM1, SLC38A1, PKD1P1, CLCN7, EHD3, MAGEA3, RAPGEF2, DNMT1, PXDC1, ACSL1, REX1BD, KIAA0930, TAPBP, NDUFV1, RHBDF2, LY6E, CXCL2, ARHGAP29, TGOLN2, APOLD1, ALOX5, HMOX1

Gene list: KIRREL1
kirre like nephrin family adhesion molecule 1 (NCBI Entrez Gene Database, 55243)
Link: https://ncbi.nlm.nih.gov/gene/55243
